Organism: Homo sapiens
Source: Enrichr library LINCS L1000 Chem Pert
Set type: genes differentially expressed after treatment with a drug or compound
Resource: https://clue.io/

Up-regulated or higher (25):
AMDHD2, ANK1, AQP1, ARHGAP28, ARHGEF15, BCL7A, CD7, DCAF15, DDX27, DTNA, DUSP3, FFAR2, FN1, GNA11, HAVCR1, HHLA1, KRT31, LMX1B, MAPK14, NTRK2, PPP3R1, TM9SF1, TMEM267, VAV3, XBP1

Down-regulated or lower (39):
- ABHD2 (abhydrolase domain containing 2, acylglycerol lipase)
- ABR (ABR activator of RhoGEF and GTPase)
- APEH (acylaminoacyl-peptide hydrolase)
- APOA1 (apolipoprotein A1)
- ATF4 (activating transcription factor 4)
- ATG3 (autophagy related 3)
- BLK (BLK proto-oncogene, Src family tyrosine kinase)
- BRD3OS (BRD3 opposite strand)
- CACNA1I (calcium voltage-gated channel subunit alpha1 I)
- CCNC (cyclin C)
- CETN2 (centrin 2)
- CHML (CHM like Rab escort protein)
- DNASE2 (deoxyribonuclease 2, lysosomal)
- ECD (ecdysoneless cell cycle regulator)
- GADD45B (growth arrest and DNA damage inducible beta)
- GHR (growth hormone receptor)
- HLF (HLF transcription factor, PAR bZIP family member)
- HLTF (helicase like transcription factor)
- HNRNPH2 (heterogeneous nuclear ribonucleoprotein H2)
- INF2 (inverted formin 2)
- ING1 (inhibitor of growth family member 1)
- KCNQ2 (potassium voltage-gated channel subfamily Q member 2)
- KCTD5 (potassium channel tetramerization domain containing 5)
- MAP2K2 (mitogen-activated protein kinase kinase 2)
- MAP3K7 (mitogen-activated protein kinase kinase kinase 7)
- MEIS3P1 (Meis homeobox 3 pseudogene 1)
- MTMR7 (myotubularin related protein 7)
- NBR1 (NBR1 autophagy cargo receptor)
- NCR3 (natural cytotoxicity triggering receptor 3)
- NOX1 (NADPH oxidase 1)
- NPHS1 (NPHS1 adhesion molecule, nephrin)
- NPR2 (natriuretic peptide receptor 2)
- NRG1 (neuregulin 1)
- RNPS1 (RNA binding protein with serine rich domain 1)
- RRN3 (RNA polymerase I transcription factor RRN3)
- WASHC3 (WASH complex subunit 3)
- ZWILCH (zwilch kinetochore protein)
- ZWINT (ZW10 interacting kinetochore protein)
- ZXDB (zinc finger X-linked duplicated B)

Gene set: CPC004 HA1E 24H-gm6001-10.0
